Organism: Homo sapiens
Source: Harmonizome dataset LINCS L1000 CMAP Signatures of Differentially Expressed Genes for Small Molecules
Set type: small molecule perturbation
Association: gene-small molecule associations by differential expression of gene following small molecule perturbation
Measurement: gene expression by L1000 assay

Increased expression (56):
1060P11.3, ACKR3, ADIRF, AKR1C3, AXL, C6orf62, CALR, CD40, CEMIP, CEMIP2, CLIC4, CTSZ, CXCL8, EMX2, FBP1, GATM, GLRX, GRAMD2B, GSN, HAPLN1, HMOX1, HSPA1A, HSPA5, IER3, IGFBP5,
IL1B, KRT18, LIMCH1, LOC100505650, MAP7, MFAP5, MYL6B, NNMT, PAM, PDIA3, PDZK1, PXDN, RHOBTB3, S100A4, SCD, SCGB2A1, SCNN1A, SDC4, SEL1L3, SLC17A3, SLC26A2, SLC39A8, SLC43A3, SLC75A1, TBL1XR1,
TMEM45A, TNFAIP6, TP53I3, TPD52L1, TSC22D1, XBP1

Decreased expression (28):
- NIBAN1 (niban apoptosis regulator 1)
- MX2 (MX dynamin like GTPase 2)
- MEIS2 (Meis homeobox 2)
- HES1 (hes family bHLH transcription factor 1)
- OLFM1 (olfactomedin 1)
- SELENOP (selenoprotein P)
- GPC3 (glypican 3)
- SRPX (sushi repeat containing protein X-linked)
- NR2F2 (nuclear receptor subfamily 2 group F member 2)
- A2M (alpha-2-macroglobulin)
- IGHM (immunoglobulin heavy constant mu)
- MSH6 (mutS homolog 6)
- CCND2 (cyclin D2)
- COL5A2 (collagen type V alpha 2 chain)
- MRPS2 (mitochondrial ribosomal protein S2)
- IL7R (interleukin 7 receptor)
- C7 (complement C7)
- SERPINF1 (serpin family F member 1)
- IGFBP2 (insulin like growth factor binding protein 2)
- PTN (pleiotrophin)
- HEY1 (hes related family bHLH transcription factor with YRPW motif 1)
- FLRT2 (fibronectin leucine rich transmembrane protein 2)
- IFI44L (interferon induced protein 44 like)
- SCML1 (Scm polycomb group protein like 1)
- IFI44 (interferon induced protein 44)
- MMP7 (matrix metallopeptidase 7)
- IGL (immunoglobulin lambda locus)
- KRT13 (keratin 13)

Gene set: BRD-K86899078_-666_A375_6.0_h_10.0_um
